# eucatropine-3841

Organism: Homo sapiens
Source: Harmonizome dataset CMAP Signatures of Differentially Expressed Genes for Small Molecules
Set type: small molecule perturbation
Association: gene-small molecule associations by differential expression of gene following small molecule perturbation
Measurement: gene expression by microarray

Increased expression (99):
- A2M (alpha-2-macroglobulin)
- A4GALT (alpha 1,4-galactosyltransferase (P1PK blood group))
- ABCA7 (ATP binding cassette subfamily A member 7)
- ABCB9 (ATP binding cassette subfamily B member 9)
- ALPG (alkaline phosphatase, germ cell)
- ATN1 (atrophin 1)
- BANK1 (B cell scaffold protein with ankyrin repeats 1)
- CACNA1A (calcium voltage-gated channel subunit alpha1 A)
- CCL24 (C-C motif chemokine ligand 24)
- CD1E (CD1e molecule)
- CD58 (CD58 molecule)
- CDO1 (cysteine dioxygenase type 1)
- CLEC3B (C-type lectin domain family 3 member B)
- CMKLR2 (chemerin chemokine-like receptor 2)
- CNR1 (cannabinoid receptor 1)
- CNTN1 (contactin 1)
- CRTC1 (CREB regulated transcription coactivator 1)
- CTIF (cap binding complex dependent translation initiation factor)
- CTSE (cathepsin E)
- CYLD (CYLD lysine 63 deubiquitinase)
- CYP2C9 (cytochrome P450 family 2 subfamily C member 9)
- CYTH4 (cytohesin 4)
- DESI2 (desumoylating isopeptidase 2)
- DYRK1A (dual specificity tyrosine phosphorylation regulated kinase 1A)
- EFNB3 (ephrin B3)
- EPHA5 (EPH receptor A5)
- FADS2 (fatty acid desaturase 2)
- FAM234B (family with sequence similarity 234 member B)
- FBXO4 (F-box protein 4)
- FCN2 (ficolin 2)
- FLRT2 (fibronectin leucine rich transmembrane protein 2)
- GALNT8 (polypeptide N-acetylgalactosaminyltransferase 8)
- GAS1 (growth arrest specific 1)
- GDF5 (growth differentiation factor 5)
- GFI1 (growth factor independent 1 transcriptional repressor)
- GID4 (GID complex subunit 4 homolog)
- GJA8 (gap junction protein alpha 8)
- GNA15 (G protein subunit alpha 15)
- GPER1 (G protein-coupled estrogen receptor 1)
- GRB10 (growth factor receptor bound protein 10)
- GRTP1 (growth hormone regulated TBC protein 1)
- HNF1A (HNF1 homeobox A)
- HOXC8 (homeobox C8)
- ICAM1 (intercellular adhesion molecule 1)
- IL2 (interleukin 2)
- ING4 (inhibitor of growth family member 4)
- ITM2C (integral membrane protein 2C)
- JAK3 (Janus kinase 3)
- JMJD6 (jumonji domain containing 6, arginine demethylase and lysine hydroxylase)
- KCNK10 (potassium two pore domain channel subfamily K member 10)
- KCNK5 (potassium two pore domain channel subfamily K member 5)
- KHK (ketohexokinase)
- LINC01587 (long independently transcribed non-coding RNA 1587)
- MAP2K7 (mitogen-activated protein kinase kinase 7)
- MED25 (mediator complex subunit 25)
- MMP14 (matrix metallopeptidase 14)
- MMP17 (matrix metallopeptidase 17)
- MOBP (myelin associated oligodendrocyte basic protein)
- MST1 (macrophage stimulating 1)
- MYRF (myelin regulatory factor)
- NAV3 (neuron navigator 3)
- NDUFB7 (NADH:ubiquinone oxidoreductase subunit B7)
- NOX5 (NADPH oxidase 5)
- OLFM1 (olfactomedin 1)
- PAIP2B (poly(A) binding protein interacting protein 2B)
- PARP16 (poly(ADP-ribose) polymerase family member 16)
- PDE6B (phosphodiesterase 6B)
- PDPN (podoplanin)
- PIGR (polymeric immunoglobulin receptor)
- PLCH2 (phospholipase C eta 2)
- PLEKHF1 (pleckstrin homology and FYVE domain containing 1)
- PLK3 (polo like kinase 3)
- PLXNB3 (plexin B3)
- POU2F2 (POU class 2 homeobox 2)
- POU6F1 (POU class 6 homeobox 1)
- PRKAG2 (protein kinase AMP-activated non-catalytic subunit gamma 2)
- RGS12 (regulator of G protein signaling 12)
- RPS4Y1 (ribosomal protein S4 Y-linked 1)
- SAA3P (serum amyloid A3, pseudogene)
- SAG (S-antigen visual arrestin)
- SLC17A2 (solute carrier family 17 member 2)
- SLC30A3 (solute carrier family 30 member 3)
- SLC48A1 (solute carrier family 48 member 1)
- SLC5A2 (solute carrier family 5 member 2)
- SNX29P2 (sorting nexin 29 pseudogene 2)
- SPAG7 (sperm associated antigen 7)
- TCN1 (transcobalamin 1)
- TCP10L (t-complex 10 like)
- TDRD12 (tudor domain containing 12)
- TENT5C (terminal nucleotidyltransferase 5C)
- TGFA (transforming growth factor alpha)
- TIMP3 (TIMP metallopeptidase inhibitor 3)
- TMEM40 (transmembrane protein 40)
- TRIM29 (tripartite motif containing 29)
- VDR (vitamin D receptor)
- ZFHX4 (zinc finger homeobox 4)
- ZMIZ2 (zinc finger MIZ-type containing 2)
- ZNF37BP (zinc finger protein 37B, pseudogene)
- ZNF423 (zinc finger protein 423)

Decreased expression (99):
ADAM15, ADCY7, AP4M1, ASAP1-IT1, ATP8B2, BIRC7, C19orf73, C4BPA, C5AR2, CES3, CHM, CLN6, CLSTN2, CORT, DAPK3, DENND2B, DEXI, DNAJA4, EGFL7, EMID1, ERN2, FKBP10, FKBP5, FLCN, FLT4,
FMOD, GALK1, GAMT, GNL1, GTF2I, H2AC16, HDAC11, HDAC5, IFT140, IKBKE, IL22, IL4R, IQSEC2, ITGA3, JMJD4, KANSL1L, KCNF1, KIFC1, KLHL28, LSM14B, LZTS3, MBNL3, MRPL52, NALF1, NBEAL2,
NCALD, NOCT, NPIPB3, NPM3, NUDT18, NXPH4, OR7E156P, OVGP1, OVOL1, PACSIN3, PARPBP, PER3, PIGN, PIGQ, PIM1, PIP5K1A, PLCD1, PLEKHA1, POLR1F, PREX2, PRKCE, R3HCC1L, RAC3, RASA2, RNF121,
RNF2, RPAP2, SCAI, SH3TC1, SLC39A1, STAG3L4, TAOK1, TRABD, TRAIP, TRIM21, UPK3B, USP18, VIM, ZBTB33, ZNF358, ZNF428, ZNF480, ZNF484, ZNF551, ZNF639, ZNF675, ZNF747, ZNF862, ZSCAN2
